Gene list: Overexpression Proliferation Drivers Mammary GSE109326 4
Species: Homo sapiens
Database: Enrichr library RNAseq Automatic GEO Signatures Human
Study: GSE109326
Set type: genes differentially expressed between conditions of a GEO RNA-seq study

Up-regulated or higher (250):
HES2, HK2, CCND2, SYTL1, TP53, F11R, UPP1, OVOL1, CREG1, ABTB3, CKMT1A, KLK7, KLK10, CNKSR1, WNT7A, KRT8, RHOD, TMEM265, CA12, SYK, TNFRSF10A, IRF6, INPP5D, P2RY2, NIBAN1,
EPS8L1, XDH, EPPK1, ITGB6, OCLN, MICAL2, SPINT1, FGFBP1, RIMS3, CLCA2, NOTCH1, KDF1, SH2D3A, ZBED2, SACK1A, AP1M2, MDFI, LSR, MAL2, GJB5, RPS6KA1, SLC37A2, GALNT18, CDH3, DDR1,
FXYD3, GPRC5A, ESRP2, PIM1, CDH4, CLMN, CDKN1A, TMEM40, SERPINB2, FST, TPD52L1, MAPK13, PLEKHG1, CCND1, SPINT2, DHRS3, TGFA, ESRP1, KRT6A, EPAS1, SACK1B, HOOK1, DSC2, TINAGL1, DMTN,
S100A2, DSP, CYP27B1, PAK6, BTG2, EPN3, PPP1R14C, PRKCZ, MISP, ITGB4, BICDL1, CLMB, S100A14, SMOC1, FEZ1, SCNN1A, PERP, PARD6G, CRYBG2, PNLIPRP3, CDC42BPG, PATJ, ST14, ARHGEF16, BDKRB2,
SEMA3B, PCDH1, SOX15, SACK1H, LRAT, SMPDL3B, ADIRF, EPHA1, ARHGAP25, DSCAM, GJB3, CORO1A, PTHLH, CGN, ABCA12, IL1B, LAMB3, KRT18, SLC3A2, SPATA18, KLK5, MBP, PTPRF, EHF, EPCAM,
ITGA6, ARTN, JUP, CAMSAP3, BAIAP2L1, SPRR1B, FDXR, ALS2CL, IL1A, TSPAN1, TACSTD2, HR, TPD52, LAD1, GSDMA, DEPP1, TRIM22, JAG2, CELSR2, MREG, CDC50B, TRIM29, LRATD2, KAZN, ARHGEF3,
CTSV, PLEKHG3, CYP4F11, HOMER2, PSTPIP2, CBLC, RAB25, PTAFR, PLEKHA6, KREMEN1, MYH16, ZNF385A, AK4, MARVELD3, TP63, GPR87, PDE1C, ELMO3, SH3BP1, SLC2A9, ALDH1A3, WWC1, ANXA3, CCDC120, RAB38,
NIPAL1, LAMA3, MPZL2, RASSF6, FAT2, KLK6, CSTA, KIAA1217, C1orf116, LLGL2, PHLDA3, CNTN1, SACK1F, FGFR2, ITGA2, COL17A1, MYO5B, CRB3, ADAM8, DSG3, PROM2, TNFRSF10B, PRKCH, PPIF, ARHGAP8,
ANO9, SFRP1, TMEM79, DMKN, DAPP1, DDB2, SLC7A8, PRR5, SAA1, SDC1, AREG, EPS8L2, KRT15, BCAM, CASP14, SLC7A5, FERMT1, SDCBP2, PRRG4, ANXA8, ARFGEF3, GRHL2, ANO1, PRSS8, MAP7,
ANXA8L1, IGSF9, HBEGF, NDRG1, LAMC2, CKMT1B, MICALL1, EFNB1, MST1R, NGFR, KRT6B, ADGRG1, MOB3B, PLD5, ABLIM1, KIAA0040, CDH1, SFN, CDS1, NBEAL2, KLC3, KRT8P36, CDK18, PKP3, FBXO2

Down-regulated or lower (250):
ABCA3, ABCA6, ABCC3, ABHD2, ABI3BP, ACKR1, ACSL1, ADAM12, ADAM19, ADAMTS1, ADAMTS15, ADGRA2, AHNAK2, ALDH3B1, AMIGO2, ANKH, ANXA6, AOX1, APCDD1L, ARHGEF40, ARRDC2, ATP2B1, ATP8B1, ATP8B2, BGN,
BICC1, BIN1, BPGM, CADM3, CCBE1, CCDC80, CCN1, CCN2, CCPG1, CD180, CD99L2, CDH11, CDH18, CDH2, CDK14, CDKN2B, CDKN2C, CEMIP, CH507-42P11.8, CHN1, CITED2, CLEC3B, CMKLR1, CMKLR2, COL1A1,
COL1A2, COL3A1, COL4A1, COL4A2, COL5A2, COL6A1, COL6A3, COL8A1, CPNE7, CRACDL, CREB3L2, CTSB, CYBRD1, CYP1B1, DAPK1, DCBLD1, DDAH1, DDR2, DIXDC1, DKK3, DLC1, DOCK10, DPT, DPYSL3, DSEL,
DUSP23, EML1, F2R, FAM114A1, FAM167A, FAM180A, FAP, FAT4, FAXDC2, FBLN1, FBLN5, FBN1, FBXO32, FERMT2, FGFR1, FHL1, FN1, FOXC2, FSTL1, FTH1, FZD7, GADD45B, GALNT10, GAS6, GDF5,
GDF6, GLIPR1, GPM6B, GPX8, GREM1, HHIP, HMCN1, HMOX1, HRH1, HS3ST3A1, HS3ST3B1, IGFBP3, IGFBP4, IGFBP7, IL1R1, ITGA10, KANK2, KANK4, KCNB1, KCNIP3, KCNJ15, KCNMA1, KDELR3, LIX1L, LMO7,
LOX, LPAR1, LRIG1, LRP1, LTBP1, MAGED1, MAGED2, MAN1A1, MAP1A, MAP1B, MARCKS, MEGF6, MEIS3, MFGE8, MGLL, MLPH, MMP19, MMP2, MN1, MSRB3, MXD4, MYPN, NAV1, NEBL, NEGR1,
NEXN, NID1, NNMT, NPC2, NR2F1, NREP, NRP1, NTM, NTN4, OLFML2A, OLFML3, OMD, ORAI2, P3H1, P4HA3, PAK3, PCDH9, PCDHGB5, PDGFC, PDGFRB, PEG10, PID1, PIK3R1, PKIB, PLA2R1,
PLPP3, PLXDC2, PMP22, POSTN, PRKCA, PROS1, PRR16, PRRX1, PRSS23, PRUNE2, PTGER2, PTGFR, PTX3, PXDN, PXK, RASA3, RECK, REPS2, RGL1, RGS4, RHOBTB3, ROR1, ROS1, RPS6KA2, S1PR3,
SDC3, SEC24D, SEMA5A, SERPINE2, SERPINF1, SERTAD4, SH3RF3, SHISA9, SHISAL1, SHROOM2, SLC17A5, SLC26A2, SLIT2, SLIT3, SLITRK6, SMIM14, SNED1, SPARC, SPOCK1, STC2, SUSD2, SV2A, SYT11, SYT7, TBC1D19,
TCN2, TFPI, TGM2, THBS1, THY1, TIMP2, TIPE3, TMSB4X, TMTC1, TNS1, TNS2, TNS3, TP53I11, TRAM2, TSC22D3, TUBA1A, TWIST1, UGDH, VCAN, VIM, VSTM2L, WNT5B, ZBTB16, ZCCHC24, ZEB1
